Organism: Homo sapiens
Source: Harmonizome dataset Carcinogenome Chemical Perturbation Carcinogenicity Signatures
Set type: small molecule perturbation
Association: gene-small molecule perturbation associations by differential expression of gene following small molecule perturbation
Measurement: gene expression by L1000 assay

Increased expression (51):
- GATA3 (GATA binding protein 3)
- SNAP25 (synaptosome associated protein 25)
- ADAM10 (ADAM metallopeptidase domain 10)
- HBA1 (hemoglobin subunit alpha 1)
- ST3GAL5 (ST3 beta-galactoside alpha-2,3-sialyltransferase 5)
- SYT1 (synaptotagmin 1)
- SCG3 (secretogranin III)
- TMEM50B (transmembrane protein 50B)
- KDM5D (lysine demethylase 5D)
- DDX3Y (DEAD-box helicase 3 Y-linked)
- USP9Y (ubiquitin specific peptidase 9 Y-linked)
- EIF1AY (eukaryotic translation initiation factor 1A Y-linked)
- NOSIP (nitric oxide synthase interacting protein)
- CARTPT (CART prepropeptide)
- ELP4 (elongator acetyltransferase complex subunit 4)
- MINDY2 (MINDY lysine 48 deubiquitinase 2)
- SYN1 (synapsin I)
- BAG1 (BAG cochaperone 1)
- NSG2 (neuronal vesicle trafficking associated 2)
- STMN2 (stathmin 2)
- DHX57 (DExH-box helicase 57)
- SLC17A6 (solute carrier family 17 member 6)
- BEX2 (brain expressed X-linked 2)
- ASPHD1 (aspartate beta-hydroxylase domain containing 1)
- FLRT3 (fibronectin leucine rich transmembrane protein 3)
- INA (internexin neuronal intermediate filament protein alpha)
- MFAP4 (microfibril associated protein 4)
- SPC25 (SPC25 component of NDC80 kinetochore complex)
- CRIPT (CXXC repeat containing interactor of PDZ3 domain)
- SV2B (synaptic vesicle glycoprotein 2B)
- EAPP (E2F associated phosphoprotein)
- DCTN3 (dynactin subunit 3)
- CACNA2D2 (calcium voltage-gated channel auxiliary subunit alpha2delta 2)
- ATP1A3 (ATPase Na+/K+ transporting subunit alpha 3)
- CKMT1A (creatine kinase, mitochondrial 1A)
- RSF1 (remodeling and spacing factor 1)
- BDH1 (3-hydroxybutyrate dehydrogenase 1)
- SCG2 (secretogranin II)
- PDE6D (phosphodiesterase 6D)
- NAGK (N-acetylglucosamine kinase)
- XPA (XPA, DNA damage recognition and repair factor)
- KCNK3 (potassium two pore domain channel subfamily K member 3)
- ZNF32 (zinc finger protein 32)
- DNAJC12 (DnaJ heat shock protein family (Hsp40) member C12)
- SEMA5A (semaphorin 5A)
- NARS2 (asparaginyl-tRNA synthetase 2, mitochondrial)
- PLSCR3 (phospholipid scramblase 3)
- SLC29A3 (solute carrier family 29 member 3)
- DNAAF2 (dynein axonemal assembly factor 2)
- VPS45 (vacuolar protein sorting 45 homolog)
- PARP6 (poly(ADP-ribose) polymerase family member 6)

Decreased expression (27):
PUF60, PPP2R5E, IARS2, CD81, KDM5C, UBA1, ARPP19, SMC1A, EZH2, LOC124905557, TLK2, MSN, SCRIB, RPS6KC1, GRINA, GPAA1, USP9X, CABIN1, BOP1, AKAP17A, SLC39A7, GSDMD, ZRSR2, WWC2, RESF1,
EREG, FOXJ1

Gene set: CRCGN015_MCF10A.TP53.M_24H:I18
hc yellow 4 11.09 um perturbation at 24 h in MCF10A.TP53.M (Carcinogenome)
